Gene set: BRD-K31703908
Species: Homo sapiens
Database: Harmonizome dataset LINCS L1000 CMAP Chemical Perturbation Consensus Signatures
Set type: small molecule perturbation
Association: gene-small molecule associations by differential expression of gene following small molecule perturbation
Measurement: gene expression by L1000 assay

Decreased expression (5):
RPS6, STAT3, NACA, PGCKA1, TCP1
